Gene list: FIBP
Species: Homo sapiens
Database: Harmonizome dataset CM4AI KOLF21J CRISPRi Gene Perturbation Atlas
Description: fibroblast growth factor (acidic) intracellular binding protein. Acidic fibroblast growth factor is mitogenic for a variety of different cell types and acts by stimulating mitogenesis or inducing morphological changes and differentiation. The FIBP protein is an intracellular protein that binds selectively to acidic fibroblast growth factor (aFGF). It is postulated that FIBP may be involved in the mitogenic action of aFGF. Two transcript variants encoding different isoforms have been found for this gene. [provided by RefSeq, Jul 2008] (NCBI Entrez Gene Database, 9158)
Set type: gene perturbation
Association: gene-gene perturbation associations by differential expression of gene A following perturbation of gene B
Measurement: gene expression by RNA-seq

Increased expression (203):
ALOX15, DRP2, LCN10, LCN15, RGPD4, SLC28A2, KCNE4, NUDT18, LRRC63, C11orf87, SLC23A3, MYOM2, SERPINA12, GNLY, HEATR9, NXPH3, TRIM15, HES4, DUSP10, DSG3, BMP5, LGALS4, MROH2A, KIF12, GALNT5,
VWC2L, POPDC2, SHISA3, ANGPTL3, GREM2, IRX3, ANKRD30B, CD34, TMC2, OR4D9, ATP1A4, LDHC, SLC22A9, FGF7, NPR3, FXYD3, ISX, GNG5B, ALX4, ELOVL3, CEACAM6, SLC2A2, RSPH4A, SLC25A2, TMEM40,
MYEOV, PCDHGA9, DDC, PLG, EZHIP, IHO1, CFAP299, CENPVL3, CHCT1, CFAP141, SPACA9, TMOD4, OR52E5, ZNF705G, PVRIG, NTRK1, SRL, TMPRSS11D, FAM187B, CD93, PDE6A, CARD18, ERVFRD-1, NR1I2, NPIPB9,
FAM228A, F5, GATA2, RNF183, OR10AG1, CLDN22, BHLHA9, ADGRG1, IZUMO3, CYP3A43, PDZRN4, EFCAB9, LRTM2, LCNL1, C18orf63, CHI3L2, GFI1B, APOH, TMPPE, QRFP, MYH7B, TPPP2, GNG8, ZMYND10, HSPB9,
BTNL9, RESP18, ATP10B, SLC31A2, WNT7B, ITGB2, TG, FAM209A, CLEC4E, F2RL2, GLT1D1, NT5DC4, BPIFB3, NTN5, VWF, ADCY4, KRT222, PRND, AGBL1, DEFB134, KCNJ10, SLC17A1, CFI, MKRN3, TRPM2,
SLC8A3, CD8A, TRPV5, DUOXA1, GRAPL, ART1, CLCNKA, C4BPA, ZNF534, CHRM4, CNGB1, GFY, CFAP126, DNAJC22, CALY, TMEM132E, KCNA5, ACTR3C, WBP2NL, ARRDC2, ZNF112, MAPK8IP3, PWWP3B, APOBEC3C, RPL7L1,
FAM217A, SAMD4B, MTX1, MED25, SIGIRR, MST1R, TTPA, LPAR5, ITGAM, HYPK, CCDC121, ANKRD42-DT, MKS1, TMEM276, RRP15, NOS1, RABEP1, COL6A6, CREB3L4, LCN2, LRRC26, ALX1, SERTAD4, ADRA2A, GABRQ,
MRPL47, TAX1BP3, RASGRP3, GOLGA6C, PRSS53, CNTD1, CALU, XKRX, TFAM, PLEKHH2, ZMYND8, VPS29, OSBPL6, ZSWIM3, PIEZO2, DFFA, GUCY1A2, GFUS, GALNT12, ATP2A2, PALM, PLOD2, PADI2, DLEU7, CCR5AS,
TNFAIP8L2-SCNM1, SAMM50, MAEA

Decreased expression (88):
- SLC10A7 (solute carrier family 10 member 7)
- TMEM200C (transmembrane protein 200C)
- GNRH1 (gonadotropin releasing hormone 1)
- FGFR3 (fibroblast growth factor receptor 3)
- ZMYND12 (zinc finger MYND-type containing 12)
- ACP5 (acid phosphatase 5, tartrate resistant)
- CPN1 (carboxypeptidase N subunit 1)
- GPR179 (G protein-coupled receptor 179)
- NTNG2 (netrin G2)
- KIF19 (kinesin family member 19)
- RHOJ (ras homolog family member J)
- VSTM2A (V-set and transmembrane domain containing 2A)
- ADAM20 (ADAM metallopeptidase domain 20)
- ELF4 (E74 like ETS transcription factor 4)
- CNTNAP4 (contactin associated protein family member 4)
- ENPP3 (ectonucleotide pyrophosphatase/phosphodiesterase 3)
- CORT (cortistatin)
- GYPE (glycophorin E (MNS blood group))
- TAL2 (TAL bHLH transcription factor 2)
- ALPK2 (alpha kinase 2)
- THRSP (thyroid hormone responsive)
- NLRP10 (NLR family pyrin domain containing 10)
- SACK1A (scaffolding CK1 anchoring protein A)
- MOGAT3 (monoacylglycerol O-acyltransferase 3)
- SULT6B1 (sulfotransferase family 6B member 1)
- THEM6 (thioesterase superfamily member 6)
- CMPK2 (cytidine/uridine monophosphate kinase 2)
- CFAP73 (cilia and flagella associated protein 73)
- CDK20 (cyclin dependent kinase 20)
- PCDH19 (protocadherin 19)
- KIF1C-AS1 (KIF1C antisense RNA 1)
- POU2AF3 (POU class 2 homeobox associating factor 3)
- SPATA31H1 (SPATA31 subfamily H member 1)
- DPH1 (diphthamide biosynthesis 1)
- CCDC194 (coiled-coil domain containing 194)
- PIK3R6 (phosphoinositide-3-kinase regulatory subunit 6)
- SERPINB4 (serpin family B member 4)
- SCN3B (sodium voltage-gated channel beta subunit 3)
- CNTN5 (contactin 5)
- PROC (protein C, inactivator of coagulation factors Va and VIIIa)
- EFHC2 (EF-hand domain containing 2)
- RPS24 (ribosomal protein S24)
- SNAP23 (synaptosome associated protein 23)
- ARHGEF33 (Rho guanine nucleotide exchange factor 33)
- COLQ (collagen like tail subunit of asymmetric acetylcholinesterase)
- H3-3B (H3.3 histone B)
- RAB27A (RAB27A, member RAS oncogene family)
- CDK15 (cyclin dependent kinase 15)
- BCOR (BCL6 corepressor)
- FAM133B (family with sequence similarity 133 member B)
- MAP7D2 (MAP7 domain containing 2)
- SDHAF3 (succinate dehydrogenase complex assembly factor 3)
- MYL11 (myosin light chain 11)
- DXO (decapping exoribonuclease)
- OR2H2 (olfactory receptor family 2 subfamily H member 2)
- DCDC2 (doublecortin domain containing 2)
- RGPD6 (RANBP2 like and GRIP domain containing 6)
- ADH6 (alcohol dehydrogenase 6 (class V))
- GPR19 (G protein-coupled receptor 19)
- PCDHA4 (protocadherin alpha 4)
- TIMCC (TIM double twin CX3C motif chaperone)
- RPS6KB1 (ribosomal protein S6 kinase B1)
- ATAD3B (ATPase family AAA domain containing 3B)
- SFPQ (splicing factor proline and glutamine rich)
- SLC6A15 (solute carrier family 6 member 15)
- NME1 (NME/NM23 nucleoside diphosphate kinase 1)
- CETN2 (centrin 2)
- ZNF763 (zinc finger protein 763)
- ADPRHL1 (ADP-ribosylhydrolase like 1)
- C14orf119 (chromosome 14 open reading frame 119)
- METTL1 (methyltransferase 1, tRNA methylguanosine)
- LDHD (lactate dehydrogenase D)
- TIGD5 (tigger transposable element derived 5)
- TRIM11 (tripartite motif containing 11)
- NDUFAF1 (NADH:ubiquinone oxidoreductase complex assembly factor 1)
- PLCL2 (phospholipase C like 2)
- ZNF461 (zinc finger protein 461)
- CYB561A3 (cytochrome b561 family member A3)
- LANCL2 (LanC like glutathione S-transferase 2)
- PHF2 (PHD finger protein 2)
- MRPL42 (mitochondrial ribosomal protein L42)
- DAPK1 (death associated protein kinase 1)
- DALRD3 (DALR anticodon binding domain containing 3)
- DENND6B (DENN domain containing 6B)
- STAC2 (SH3 and cysteine rich domain 2)
- EFNB1 (ephrin B1)
- DMXL1 (Dmx like 1)
- SERGEF (secretion regulating guanine nucleotide exchange factor)
